Organism: Homo sapiens
Source: Harmonizome dataset CM4AI KOLF21J CRISPRi Gene Perturbation Atlas
Set type: gene perturbation
Association: gene-gene perturbation associations by differential expression of gene A following perturbation of gene B
Measurement: gene expression by RNA-seq

Increased expression (248):
CARD14, SLC25A45, CSH2, TMEM191B, CCL5, GJB5, LMO1, UCP3, CSTL1, OR2J2, FETUB, CEP295NL, SIRPB2, AZGP1, CHRNG, FAM180A, WDR87, ZSCAN5B, ZNF491, OR52H1, TMEM176A, MAGEA9, TSGA13, PCDHB7, SERPINE1,
SCNN1G, MUSK, B3GNT8, ATOH7, TAS2R13, SULT6B1, HMX1, CSNK2A3, NMUR1, SLC22A9, FAM9B, STAP1, RNASE6, MUC22, PDZD9, MFAP5, MYCT1, TAL2, HCRTR2, ADGB, POSTN, NOTUM, GMFG, LCN12, UBA7,
RGPD4, PRSS21, SLC6A1, COXFA4L2, CAPN9, CCER2, CXCL13, SPEM1, KRT81, CEACAM5, RSPH4A, IQCF1, XKR3, SPATA25, GPR37L1, CLDN14, ANKRD40CL, ZC3H11C, C17orf114, NOTCH2NLB, TMA7B, INSYN1, SEPTIN12, GARIN1A, CFAP141,
BNIP5, RTL9, CRACDL, GCSAM, SELL, ANXA13, ZSWIM2, CCDC17, PCDHB10, PCDHB13, PTPRB, OR2A1, LOC390937, ISM2, SLC22A11, TMPRSS11A, IDO2, TACSTD2, ABCA8, GATA2, KL, LRRN4CL, LRRC72, FMR1NB, C6orf118,
C1QTNF9, ESR1, TLR7, NHLRC1, UPK3A, GFI1B, MAB21L3, TTC9B, PCDHGA3, HCLS1, ISLR, IL1B, PPP1R14C, SLC22A24, DENND1A, COL6A5, CALHM1, GOLGA6C, TBC1D10C, CH25H, EXTL1, HSD17B13, HCRT, BTNL3, CRYBB3,
HSPA1L, MAP3K19, KLHL41, BPIFB4, CATIP, FBXO40, ASTL, RBBP8NL, ROS1, GPR142, SERPINB2, KCNA7, LAMB3, ETV3L, LMX1B, SFTA2, PHACTR3, CFAP126, TCAP, DLX1, LOC124905976, PABPN1L, TBX1, CHIT1, IL9R,
FGG, RBM24, ANKRD53, PDCD1LG2, SYNGR4, PHOX2A, FCN3, ANGPTL5, PPP1R3G, C5orf46, OR14A2, SLITRK1, POTEF, AOC1, CHRDL2, RERGL, LCP2, OXER1, SLC28A1, C10orf90, ALLC, TGM3, FAF2, SLC38A11, ANGPTL3,
C5AR2, CARD9, PRSS51, VPREB3, PITX2, WDFY4, KRTAP13-4, FCN1, CHTF8, MT1A, SMCO3, IRX5, MICU3, SLC35E1, PRSS36, MPST, NICN1, PSMC1, SLTM, FAH, RASA2, STUM, TTC8, RBPJL, PLAC8,
ATP6V0D1, TTI1, CTBS, PPFIA3, ZFAT, XRRA1, KY, DCTN2, LYRM2, SLC35H1, RSPH1, FGF4, SPINT2, ARMC2, SH3BP4, TSKS, FER1L6, SLC68A1, GPR52, CPHXL2, ZNF354B, SMIM3, KANK3, SPIRE1, SLC5A4,
MYO1H, SCRG1, GPRASP2, TMEM144, LEMD3, FAM149A, NDUFB6, DIPK1A, IGSF8, RAB18, GDPD1, MAPK7, RGS17, FAHD1, CCDC61, SELENOW, RADX, PAICS, SC5D, ZNF3, GSTM4, MAPKAPK5, IGLON5

Decreased expression (99):
LIPT2-AS1 SMPDL3A DCAF4L1 PLXDC1 AADACL3 PRODH CR2 FGF9 WAS NFE2 SLC5A9 ANGPTL4 DPF3 CRLF2 SYT15B CIMAP1D SPDYE10 CABCOCO1 PLPP4 NECTIN4 SIM1 LMNTD2 UBE2QL1 DNAAF19 ADGRG1
PXT1 CAV2 YPEL4 KLHL11 DYDC1 PDK1 BCO1 ADGRE5 ZNF547 DDIT4 NPW LTV1 PLPPR4 ZBTB46 CRYBG2 ITGA4 RPL35A ZNF324B PCDHGB7 PLAC1 NWD1 BCDIN3D NDUFA11 CHAC1 HSD17B1
MAPK3 AIMP1 OGDHL LYPD6 COPS3 LAMTOR1 LMAN1 TINCR PLOD2 UNC5CL ZNF397 VPS13B RNASEL VPS51 SLC22A23 KHDRBS3 WDR93 NIPAL3 CDK12 DIAPH1 ANKRD28 ZNF225 C21orf58 SEMA4G RIPK4
FAU TM9SF3 ZFP41 ZBTB8A AVL9 CHEK1 LANCL2 NDUFB4 FHIP2A SPOCK1 SCRN2 COQ8B MARCKS C16orf96 CCDC24 SNX16 NDUFB7 PPP2R5E SEC61A1 AMZ2 CBX5 IL1RAP BRD7 SDC2

Gene set: EED
embryonic ectoderm development. This gene encodes a member of the Polycomb-group (PcG) family. PcG family members form multimeric protein complexes, which are involved in maintaining the transcriptional repressive state of genes over successive cell generations. This protein interacts with enhancer of zeste 2, the cytoplasmic tail of integrin beta7, immunodeficiency virus type 1 (HIV-1) MA protein, and histone deacetylase proteins. This protein mediates repression of gene activity through histone deacetylation, and may act as a specific regulator of integrin function. Two transcript variants encoding distinct isoforms have been identified for this gene. [provided by RefSeq, Jul 2008] (NCBI Entrez Gene Database, 8726)
